# BB-26-JS03_0.01uM

Organism: Homo sapiens
Source: Harmonizome dataset NIBR DRUG-seq U2OS MoA Box Gene Expression Profiles
Set type: drug perturbation
Association: gene-drug perturbation associations by differential expression of gene following drug perturbation
Measurement: gene expression by RNA-seq

Dose=0.01uM (Novartis)

Increased expression (1):
BSN
